Organism: Homo sapiens
Source: Enrichr library LINCS L1000 Chem Pert
Set type: genes differentially expressed after treatment with a drug or compound
Resource: https://clue.io/

Up-regulated or higher (14):
- ASPH (aspartate beta-hydroxylase)
- CASP1 (caspase 1)
- CLDN7 (claudin 7)
- ABCA5 (ATP binding cassette subfamily A member 5)
- BBS7 (Bardet-Biedl syndrome 7)
- CAPN1 (calpain 1)
- REX1BD (required for excision 1-B domain containing)
- BABAM2 (BRISC and BRCA1 A complex member 2)
- B9D2 (B9 domain containing 2)
- FEZ2 (fasciculation and elongation protein zeta 2)
- ESS2 (ess-2 spliceosome associated protein)
- WDR26 (WD repeat domain 26)
- UTP25 (UTP25 small subunit processome component)
- CIB2 (calcium and integrin binding family member 2)

Down-regulated or lower (28):
NQO2 RREB1 ITCH KCND3 ACTB PTPRF RELB MYO1F PUS7L PKLR PHKA1 LILRA5 NPAS2 NPHS1 MVB12B PGAM1 DECR2 IMPG1 KLK2 COPZ1 REEP4 ITGA2 ACAA2 PCNA SERPINB13
RPA1 NPEPL1 PPP1R14B

Gene list: CPC012 PC3 24H-rjf 00360-10.0
